Organism: Homo sapiens
Source: Enrichr library LINCS L1000 Chem Pert
Set type: genes differentially expressed after treatment with a drug or compound
Resource: https://clue.io/

Up-regulated or higher (129):
ATP5F1D NPHP4 C1QB CPNE6 BBS10 AKR1A1 IDH3A IPO7 KCNK1 HTR5A ARID5B FZD7 ATP6V0A1 KBTBD2 IL1R1 ATXN10 H2BC8 ZNF821 CSN2 ITGB5 DDX27 PSMD9 LHCGR COPS7B FOXRED2
HSPG2 CYP51A1 PKP3 ARSD WSB1 GTF2H2B EHD2 CCHCR1 EPHA3 OPLAH CYSLTR2 FMO2 TRIM13 HUS1 COCH F11R UBE2C VAV3 CPOX AKAP13 LDB3 NMT1 EDEM3 DPM2 NOS3
NCAPD3 GOLGA2 P2RY2 PPP1R14B KHDC1L GUF1 AFF1 COL1A1 ANKRD10 CD164 CERS4 AGL COPS8 MAB21L1 PPIL2 ATP2B1 TCP10L3 HLA-DRA ABCA1 C1orf35 NPAS2 NPAS1 DLEC1 ACAA2 TCP10L
DCAF11 PNMA2 NRTN ARID1A CSN1S1 MFSD1 GM2A ALDH7A1 BCL6 DSN1 ASIC2 DMWD KCNK5 DLGAP4 ARIH1 CAV1 RBCK1 ABAT PATJ CAV2 BEX4 QKI TAF6 AK2 NPAT
P2RY14 HADHA CARMIL1 CGGBP1 AOX1 ABCA6 APBA1 AP2S1 INTS9 ARHGAP25 ERAP1 CXXC1 BAP1 NPR2 CACNA1I AQP1 IDH2 ABCA5 CD207 CIRBP RTN3 PHKB APMAP HDC ALOX5AP
HUNK ATP1A1 AURKA EPB41L1

Down-regulated or lower (57):
- AAGAB (alpha and gamma adaptin binding protein)
- ACKR2 (atypical chemokine receptor 2)
- AMOT (angiomotin)
- AMZ2 (archaelysin family metallopeptidase 2)
- ANGPT2 (angiopoietin 2)
- ASPH (aspartate beta-hydroxylase)
- ATP6V0C (ATPase H+ transporting V0 subunit c)
- ATP6V0E1 (ATPase H+ transporting V0 subunit e1)
- ATP8B2 (ATPase phospholipid transporting 8B2)
- ATP9B (ATPase phospholipid transporting 9B)
- ATXN7L1 (ataxin 7 like 1)
- BEND5 (BEN domain containing 5)
- BNIP3 (BCL2 interacting protein 3)
- BPESC1 (blepharophimosis, epicanthus inversus and ptosis candidate 1)
- BRD4 (bromodomain containing 4)
- CALR (calreticulin)
- CCDC144A (coiled-coil domain containing 144A)
- CD164 (CD164 molecule)
- CD86 (CD86 molecule)
- CD8A (CD8 subunit alpha)
- CDC25B (cell division cycle 25B)
- CDK9 (cyclin dependent kinase 9)
- CDKN2A (cyclin dependent kinase inhibitor 2A)
- CREBBP (CREB binding lysine acetyltransferase)
- CREBZF (CREB/ATF bZIP transcription factor)
- CUL3 (cullin 3)
- CYP3A43 (cytochrome P450 family 3 subfamily A member 43)
- DAXX (death domain associated protein)
- DDR2 (discoidin domain receptor tyrosine kinase 2)
- DEXI (Dexi homolog)
- DRD2 (dopamine receptor D2)
- ELAC2 (elaC ribonuclease Z 2)
- ELP4 (elongator acetyltransferase complex subunit 4)
- EML3 (EMAP like 3)
- EPRS1 (glutamyl-prolyl-tRNA synthetase 1)
- ERBB2 (erb-b2 receptor tyrosine kinase 2)
- FGFR3 (fibroblast growth factor receptor 3)
- FRS2 (fibroblast growth factor receptor substrate 2)
- GAPDH (glyceraldehyde-3-phosphate dehydrogenase)
- GNL3L (G protein nucleolar 3 like)
- GNPDA1 (glucosamine-6-phosphate deaminase 1)
- GRB10 (growth factor receptor bound protein 10)
- H3C11 (H3 clustered histone 11)
- HAT1 (histone acetyltransferase 1)
- HNRNPA3 (heterogeneous nuclear ribonucleoprotein A3)
- KDELR2 (KDEL endoplasmic reticulum protein retention receptor 2)
- LMX1B (LIM homeobox transcription factor 1 beta)
- MACF1 (microtubule actin crosslinking factor 1)
- PAPPA2 (pappalysin 2)
- PKLR (pyruvate kinase L/R)
- PLA2G4A (phospholipase A2 group IVA)
- PLS1 (plastin 1)
- POP4 (POP4 ribonuclease P/MRP subunit)
- PTK2 (protein tyrosine kinase 2)
- RECK (reversion inducing cysteine rich protein with kazal motifs)
- TNFRSF21 (TNF receptor superfamily member 21)
- UGDH (UDP-glucose 6-dehydrogenase)

Set: CPC006 SNUC4 6H-BRD-K04853698-10.0
